PTPN9
Homo sapiens, Harmonizome dataset CM4AI KOLF21J CRISPRi Gene Perturbation Atlas

protein tyrosine phosphatase, non-receptor type 9. The protein encoded by this gene is a member of the protein tyrosine phosphatase (PTP) family. PTPs are known to be signaling molecules that regulate a variety of cellular processes including cell growth, differentiation, mitotic cycle, and oncogenic transformation. This PTP contains an N-terminal domain that shares a significant similarity with yeast SEC14, which is a protein that has phosphatidylinositol transfer activity and is required for protein secretion through the Golgi complex in yeast. This PTP was found to be activated by polyphosphoinositide, and is thought to be involved in signaling events regulating phagocytosis. [provided by RefSeq, Jul 2008] (NCBI Entrez Gene Database, 5780)

Set type: gene perturbation
Association: gene-gene perturbation associations by differential expression of gene A following perturbation of gene B
Measurement: gene expression by RNA-seq

Increased expression (256):
FAM180A, OR2AG1, HSD3B2, ASB12, SSTR4, PECAM1, REN, TRIM74, UNC45B, ANKRD34A, OTUD6A, PTGER3, PDZD9, TNFSF15, SLC26A9, SLC26A1, RXFP1, LIPH, SDR9C7, KLRK1, CABP4, TMEM176A, FGL2, TSGA13, ZNF467,
PCDH8, ZNF556, CYP7A1, CDRT15, PRDM1, NWD2, STAP1, OR6J1, CLCF1, PRSS27, ENG, NR2F2, OR5A1, LDHC, OR2B11, GNAT1, ACTL7A, CLEC5A, SPINK13, OXT, ATOH8, MRC1, GATA6, GALR3, ATP1A4,
OVCH1, WFDC11, PNMA8C, ASB4, TTR, XKR3, GPR37L1, OR51M1, F5, GATA5, PRG4, LRRC71, C6orf118, PRR12, PDC, VN1R2, TMEM272, MAJIN, AJM1, PLPP4, CFAP119, CCN5, STYXL2, GIPC3, OTOS,
TAS2R60, MYH7, TLR8, IL4, TPBGL, XPNPEP2, RNF17, LY86, NAPSA, NOTO, NKAPL, CLEC12A, PARP3, EQTN, MAP3K7CL, MLH1, P2RY6, TACSTD2, NPIPB9, CYP3A4, CATSPERD, SCN10A, DAO, LGALS7B, PTPRH,
ATP13A5, OR2A1, ERAS, USP26, ABRA, OR56A3, MOBP, HAVCR1, TPSB2, APOC2, P2RY13, VWA3A, LYL1, IL1A, THBD, ASTL, PRM1, BPIFB4, EFCAB9, WFDC9, GPR18, KLHL6, ADORA3, SPATA31A1, CPSF4L,
NANOGNB, CDHR4, KLF1, SAMD9, UTS2B, SPEF1, MYLK2, NYX, ADAP1, SERPINB3, KCNA7, C4B, OTP, HPGDS, PCSK1, ADAM18, RGS8, PGR, ARL13A, CRYBA1, TPPP3, GDPD3, NUMBL, ITGA9, DLX3,
GPR61, GPR62, CTSO, BTG4, OR10G3, KCNK7, KCNK3, GH1, CARNS1, ANGPTL5, A3GALT2, PCDHGB2, PGM5, BPIFC, SLITRK1, ANKRD33, PRR15L, SP100, HYAL4, CLNK, GHRH, LRRC31, TTLL10, PITX1, KCNJ15,
PITX3, GRIN1, DEFB134, IL17B, TEX38, NOG, GTF3C2, FLT3, ATF7, KLF7, CLMB, TRIM4, FRMD5, TAFA5, HMCES, NLRP12, TMPRSS9, LAMA3, MKRN2, DNAH9, ZIC1, SH3BP5L, H1-2, AGAP2, GLUD2,
KCNMB1, ATP2C2, NECTIN2, HM13, SEMA4B, CCDC8, FBXO25, VWC2, LBH, NRG4, TTC33, ZFP91, INTS2, CHP1, ZNF24, A2ML1, TUG1, NIBAN2, ZNF35, RINL, IAH1, RETREG2, ATP2A2, SLC10A1, TAF12,
RFX7, ANKRD23, CPT2, CYB5B, C1orf56, ASAP2, GALR1, HEY2, KRR1, FRMD4A, GPBP1, KLC1, TRMU, DUSP16, SEC14L6, ARHGAP17, GPR108, LRP5, LTO1, KCNAB2, ZNF101, MMP21, ARHGAP11B, SLC22A4, ZNF639,
PPP1R9B, KIAA0513, HDAC9, SLC2A10, DNAH3, CCM2L

Decreased expression (150):
BTG2, DPP7, IL11, ZNF449, TNNI3K, TP53INP2, CBLN1, ARHGAP1, FAM47E, TRIM73, GUCA1B, SRM, UNC5CL, LRP3, CYGB, PWP2, EOLA1, PTPN9, GAN, SELENOM, PAQR9, REEP1, CTSH, CEP83, ARSA,
C17orf113, TEKTIP1, RBM4, ANGPTL3, PROC, TPPP, SLC22A6, POPDC2, RAMP3, NEU4, LILRB3, APOA2, CRACDL, NSG2, HTD2, SIM1, ARMCX5-GPRASP2, LRRC73, ZNF638, TSGA10IP, TNFRSF18, IRF5, GDA, SCRG1, CTRL,
HPCAL4, LOC124900192, ZPLD1, LRRC43, FNDC1, TREH, NACA2, KLK14, ABHD1, VMAC, PIH1D2, CEBPA, PLA2G2A, BCO1, ARHGAP40, CDC25B, GRAP2, CERS3, SGTA, COTL1, IQCK, PALLD, FHIT, ATF5, POLI,
MINDY3, ADRM1, DGKG, BLOC1S3, ZBTB12, BEST1, PPFIA1, ZBTB24, DPY19L1, ZNF280D, PPDPF, TMEM52, PRMT7, ZC4H2, KIF3A, OPN3, NDC80, WDFY2, ZC3H10, SLC25A21, HMG20B, CSMD1, DDOST, C17orf75, FAM219A,
LPAR4, ARMC3, BTBD7, ADSS1, FOXP2, LSMEM1, EPAS1, KTN1, PTAFR, AACS, MFSD8, XYLT1, PAH, PLPPR2, CLK4, PTPRN2, IFT52, IFI6, ETNPPL, HHAT, VRK1, OGDHL, NOP2, TNFRSF13C, AGA-DT,
RABGGTA, GSKIP, CD200, BRSK1, IRF9, ENKUR, ACSL1, SLC8A1, PDLIM3, RBMS2, ENO1, RPAP2, CD164L2, EPHA3, MET, ZDHHC7, EXOC8, SH2B1, PPIC, TMEM169, TEX14, AGO3, EHBP1, SETD1A, POLR2H
